GGA2
Homo sapiens, Harmonizome dataset CM4AI KOLF21J CRISPRi Gene Perturbation Atlas

golgi-associated, gamma adaptin ear containing, ARF binding protein 2. This gene encodes a member of the Golgi-localized, gamma adaptin ear-containing, ARF-binding (GGA) family. This family includes ubiquitous coat proteins that regulate the trafficking of proteins between the trans-Golgi network and the lysosome. These proteins share an amino-terminal VHS domain which mediates sorting of the mannose 6-phosphate receptors at the trans-Golgi network. They also contain a carboxy-terminal region with homology to the ear domain of gamma-adaptins. This family member may play a significant role in cargo molecules regulation and clathrin-coated vesicle assembly. [provided by RefSeq, Jul 2008] (NCBI Entrez Gene Database, 23062)

Set type: gene perturbation
Association: gene-gene perturbation associations by differential expression of gene A following perturbation of gene B
Measurement: gene expression by RNA-seq

Increased expression (214):
ACKR5, TMPPE, MYO1A, ALPG, FOXN4, KLK2, EFCAB9, HSD17B13, REC114, HBG2, KCNT1, RSPH10B2, GPR34, LPO, SPMIP11, C10orf105, IRF8, C17orf107, CXCL14, C7orf57, SLFN12L, MYADML2, CYP26B1, ADGRE1, KNG1,
SELPLG, CHADL, SRMS, UPK3B, FOLR1, SBK3, DDN, SLC22A16, SCARA5, RAET1E, IL36G, SERPINA10, TXNDC8, FGL2, MPO, SP5, ABCA6, LOC102724877, EMCN, DDX53, ERAP2, RNASE6, ST8SIA4, B3GNT9, SMIM5,
TDRD9, BTLA, AZGP1, PAX6, SLC15A4, SIGLEC5, ASB17, SLC39A4, SFTPB, NOTUM, DSPP, PCDHA4, ADAMTSL4-AS2, DERPC, SQOR, H2BC1, ERVW-1, HAO2, GBP3, UTS2R, VN1R1, TMEM275, LOC112694756, CIMIP3, H4C14,
OR52P1, PEAK3, TUBB8B, GSTT4, DIPK1C, CALHM5, FIMP1, ABCC11, TFF1, SLC12A3, TPTE, CACNA1S, CXCL16, UROC1, LIX1, HPR, CFAP99, FOXI2, UTS2, ASB9, RAB36, IMPG1, HTR3B, TAF1L, GATA5,
IL16, VCX3A, IFIT2, PIP, DCT, RPA4, NXF2B, MPC1L, CHRFAM7A, KRTAP10-2, CEACAM16, HSF4, ROS1, HSPB9, ELANE, TBC1D28, GPR142, ACKR1, TECRL, POTEF, LHX2, EFCAB3, CPA1, ITGB7, AGAP2,
PRSS33, GPR62, UBXN10, SHISA8, TADA1, HKDC1, NPFFR1, SLC38A8, CPSF4L, ISL2, HHLA2, OTC, UBQLNL, ADCY4, FUT5, PXT1, MARCO, IL10RA, DNAH8, NLRP6, ATP6V0D2, TEX35, GALNT5, FOXS1, TGM3,
ANKRD2, ANXA1, LRRC38, ITGAD, PARP15, LAMB3, OTP, RNF224, MLC1, AMIGO3, LPA, VILL, DBH, ASCL2, NLRP3, GMIP, HMGXB3, SGCZ, IRAG2, MATN1, NOL12, MRPS30, ZNF404, COQ4, SNCB,
XYLB, LIMK2, PNKD, TSLIG3C, MKRN1, ANAPC2, ERN2, RCSD1, SLC8A3, PABPC4L, ZNG1F, LPXN, CHSY3, GLB1, USO1, LPAR4, ZNF574, TMEM63C, PCDHA12, CCDC137, FBXO42, MAP1LC3A, MAPK3, MC5R, SYTL3,
NMT1, SLC60A1, GASK1A, UFSP2, C9orf85, ROR1, FHAD1, LMAN2, ZBTB1, DBT, DOCK4, AIRIM, CPSF2, TSLIG2

Decreased expression (92):
- RTBDN (retbindin)
- LHX1 (LIM homeobox 1)
- VEGFD (vascular endothelial growth factor D)
- CCNP (cyclin P)
- CPTP (ceramide-1-phosphate transfer protein)
- C1R (complement C1r)
- SPON2 (spondin 2)
- HADHA (hydroxyacyl-CoA dehydrogenase trifunctional multienzyme complex subunit alpha)
- RAMP1 (receptor activity modifying protein 1)
- ZNF784 (zinc finger protein 784)
- CELF3 (CUGBP Elav-like family member 3)
- JMY (junction mediating and regulatory protein, p53 cofactor)
- POLR2J2 (RNA polymerase II subunit J2)
- IRF5 (interferon regulatory factor 5)
- ACP4 (acid phosphatase 4)
- MAPK10 (mitogen-activated protein kinase 10)
- PRKG1 (protein kinase cGMP-dependent 1)
- SMPD1 (sphingomyelin phosphodiesterase 1)
- CHRNB3 (cholinergic receptor nicotinic beta 3 subunit)
- KCNA2 (potassium voltage-gated channel subfamily A member 2)
- NAT2 (N-acetyltransferase 2)
- CXCL1 (C-X-C motif chemokine ligand 1)
- TMC3 (transmembrane channel like 3)
- CTXN2 (cortexin 2)
- HIBADH (3-hydroxyisobutyrate dehydrogenase)
- KLK7 (kallikrein related peptidase 7)
- CORO6 (coronin 6)
- OTOA (otoancorin)
- C2CD4D (C2 calcium dependent domain containing 4D)
- TSHZ1 (teashirt zinc finger homeobox 1)
- FAM177B (family with sequence similarity 177 member B)
- RPL4 (ribosomal protein L4)
- CD177 (CD177 molecule)
- RIPPLY3 (ripply transcriptional repressor 3)
- GRIN2B (glutamate ionotropic receptor NMDA type subunit 2B)
- TBC1D15 (TBC1 domain family member 15)
- KIF15 (kinesin family member 15)
- BRD4 (bromodomain containing 4)
- ZNF311 (zinc finger protein 311)
- IPO9 (importin 9)
- STXBP5L (syntaxin binding protein 5L)
- GHRHR (growth hormone releasing hormone receptor)
- SAAL1 (serum amyloid A like 1)
- PADI3 (peptidyl arginine deiminase 3)
- ACP5 (acid phosphatase 5, tartrate resistant)
- ITPRIP (inositol 1,4,5-trisphosphate receptor interacting protein)
- ZNF821 (zinc finger protein 821)
- CRYGS (crystallin gamma S)
- TAF9 (TATA-box binding protein associated factor 9)
- METTL26 (methyltransferase like 26)
- PNMA6A (PNMA family member 6A)
- CD101 (CD101 molecule)
- BATF2 (basic leucine zipper ATF-like transcription factor 2)
- CHUK (component of inhibitor of nuclear factor kappa B kinase complex)
- FRRS1L (ferric chelate reductase 1 like)
- BLOC1S2 (biogenesis of lysosomal organelles complex 1 subunit 2)
- PEX5 (peroxisomal biogenesis factor 5)
- REXO5 (RNA exonuclease 5)
- PAMR1 (peptidase domain containing associated with muscle regeneration 1)
- C1orf116 (chromosome 1 open reading frame 116)
- SFN (stratifin)
- AXL (AXL receptor tyrosine kinase)
- POMT2 (protein O-mannosyltransferase 2)
- PTTG1IP (PTTG1 interacting protein)
- KLHL32 (kelch like family member 32)
- SLC26A8 (solute carrier family 26 member 8)
- STAT5B (signal transducer and activator of transcription 5B)
- SYNGR3 (synaptogyrin 3)
- OGFOD1 (2-oxoglutarate and iron dependent oxygenase domain containing 1)
- NEK3 (NIMA related kinase 3)
- SMARCC1 (SWI/SNF related BAF chromatin remodeling complex subunit C1)
- C6orf118 (chromosome 6 open reading frame 118)
- SRSF4 (serine and arginine rich splicing factor 4)
- TBCK (TBC1 domain containing kinase)
- NEK5 (NIMA related kinase 5)
- DERL1 (derlin 1)
- AMN1 (antagonist of mitotic exit network 1 homolog)
- RPL14 (ribosomal protein L14)
- PARD6G (par-6 family cell polarity regulator gamma)
- CEP63 (centrosomal protein 63)
- ZNF74 (zinc finger protein 74)
- SEC14L1 (SEC14 like lipid binding 1)
- ATAD3C (ATPase family AAA domain containing 3C)
- CRKL (CRK like proto-oncogene, adaptor protein)
- CGRRF1 (cell growth regulator with ring finger domain 1)
- PEF1 (penta-EF-hand domain containing 1)
- TMEM97 (transmembrane protein 97)
- PLSCR3 (phospholipid scramblase 3)
- RTCB (RNA 2',3'-cyclic phosphate and 5'-OH ligase)
- WFDC3 (WAP four-disulfide core domain 3)
- ATP6V1E2 (ATPase H+ transporting V1 subunit E2)
- PPIE (peptidylprolyl isomerase E)
